Gene set: GSK2636771
Species: Homo sapiens
Database: Enrichr library Proteomics Drug Atlas 2023
Set type: proteins whose abundance changes after treatment with a compound
Resource: https://www.nature.com/articles/s41587-022-01539-0

Up-regulated or higher (143):
- ACD (ACD shelterin complex subunit and telomerase recruitment factor)
- AFG1L (AFG1 like ATPase)
- AKNA (AT-hook transcription factor)
- ALK (ALK receptor tyrosine kinase)
- AMOT (angiomotin)
- ANP32A (acidic nuclear phosphoprotein 32 family member A)
- ARG2 (arginase 2)
- ATOX1 (antioxidant 1 copper chaperone)
- ATP5IF1 (ATP synthase inhibitory factor subunit 1)
- AZGP1 (alpha-2-glycoprotein 1, zinc-binding)
- BCL2L12 (BCL2 like 12)
- BID (BH3 interacting domain death agonist)
- BLOC1S3 (biogenesis of lysosomal organelles complex 1 subunit 3)
- BOD1 (biorientation of chromosomes in cell division 1)
- C1QTNF3 (C1q and TNF related 3)
- CCDC170 (coiled-coil domain containing 170)
- CCT5 (chaperonin containing TCP1 subunit 5)
- CD320 (CD320 molecule)
- CDK10 (cyclin dependent kinase 10)
- CETN1 (centrin 1)
- CIB1 (calcium and integrin binding 1)
- CLEC16A (C-type lectin domain containing 16A)
- COA7 (cytochrome c oxidase assembly factor 7)
- CPA4 (carboxypeptidase A4)
- CRAMP1 (cramped chromatin regulator 1)
- CYBA (cytochrome b-245 alpha chain)
- CYTH1 (cytohesin 1)
- DAP (death associated protein)
- DCTPP1 (dCTP pyrophosphatase 1)
- DEPDC5 (DEP domain containing 5, GATOR1 subcomplex subunit)
- DESI2 (desumoylating isopeptidase 2)
- DUSP6 (dual specificity phosphatase 6)
- EEF1G (eukaryotic translation elongation factor 1 gamma)
- ENTPD7 (ectonucleoside triphosphate diphosphohydrolase 7)
- ESYT2 (extended synaptotagmin 2)
- F10 (coagulation factor X)
- FAM86B2 (family with sequence similarity 86 member B2)
- FCHO1 (FCH and mu domain containing endocytic adaptor 1)
- FOXO1 (forkhead box O1)
- GAPDH (glyceraldehyde-3-phosphate dehydrogenase)
- GINS3 (GINS complex subunit 3)
- GINS4 (GINS complex subunit 4)
- GLB1L2 (galactosidase beta 1 like 2)
- GLRX (glutaredoxin)
- GPBP1L1 (GC-rich promoter binding protein 1 like 1)
- H2AZ1 (H2A.Z variant histone 1)
- HELQ (helicase, POLQ like)
- HNRNPU (heterogeneous nuclear ribonucleoprotein U)
- HYPK (huntingtin interacting protein K)
- IFT22 (intraflagellar transport 22)
- ISG20 (interferon stimulated exonuclease gene 20)
- JPT1 (Jupiter microtubule associated homolog 1)
- KIF21B (kinesin family member 21B)
- LRP5 (LDL receptor related protein 5)
- LTBP1 (latent transforming growth factor beta binding protein 1)
- MAP2K5 (mitogen-activated protein kinase kinase 5)
- MARCKS (myristoylated alanine rich protein kinase C substrate)
- MARCKSL1 (MARCKS like 1)
- MBP (myelin basic protein)
- MCRIP1 (MAPK regulated corepressor interacting protein 1)
- MED15 (mediator complex subunit 15)
- MED31 (mediator complex subunit 31)
- MICOS10 (mitochondrial contact site and cristae organizing system subunit 10)
- MIIP (migration and invasion inhibitory protein)
- MYCBP (MYC binding protein)
- NDRG2 (NDRG family member 2)
- NDST1 (N-deacetylase and N-sulfotransferase 1)
- NPHP3 (nephrocystin 3)
- OGDHL (oxoglutarate dehydrogenase L)
- OSCP1 (organic solute carrier partner 1)
- PAIP2 (poly(A) binding protein interacting protein 2)
- PBX3 (PBX homeobox 3)
- PCGF2 (polycomb group ring finger 2)
- PHF13 (PHD finger protein 13)
- PIAS3 (protein inhibitor of activated STAT 3)
- PISD (phosphatidylserine decarboxylase)
- PKHD1 (PKHD1 ciliary IPT domain containing fibrocystin/polyductin)
- PLEKHG1 (pleckstrin homology and RhoGEF domain containing G1)
- PLEKHM1 (pleckstrin homology and RUN domain containing M1)
- PMF1 (polyamine modulated factor 1)
- PMFBP1 (polyamine modulated factor 1 binding protein 1)
- PPP1R14B (protein phosphatase 1 regulatory inhibitor subunit 14B)
- PPP2CA (protein phosphatase 2 catalytic subunit alpha)
- PRAME (PRAME nuclear receptor transcriptional regulator)
- PRRX2 (paired related homeobox 2)
- PTGES (prostaglandin E synthase)
- PTMS (parathymosin)
- RAD51D (RAD51 paralog D)
- RBM4B (RNA binding motif protein 4B)
- RCOR1 (REST corepressor 1)
- RMI2 (RecQ mediated genome instability 2)
- RNF220 (ring finger protein 220)
- RPL17 (ribosomal protein L17)
- RPL19 (ribosomal protein L19)
- RPL6 (ribosomal protein L6)
- RPL8 (ribosomal protein L8)
- SARDH (sarcosine dehydrogenase)
- SAYSD1 (SAYSVFN motif domain containing 1)
- SBSN (suprabasin)
- SEMA3B (semaphorin 3B)
- SETD9 (SET domain containing 9)
- SH3YL1 (SH3 and SYLF domain containing 1)
- SLC25A16 (solute carrier family 25 member 16)
- SLC39A4 (solute carrier family 39 member 4)
- SLC6A6 (solute carrier family 6 member 6)
- SPATA20 (spermatogenesis associated 20)
- STMN1 (stathmin 1)
- STMN2 (stathmin 2)
- SYNRG (synergin gamma)
- TANK (TRAF family member associated NFKB activator)
- TIMCC (TIM double twin CX3C motif chaperone)
- TIMM10 (translocase of inner mitochondrial membrane 10)
- TIMP2 (TIMP metallopeptidase inhibitor 2)
- TLE2 (TLE family member 2, transcriptional corepressor)
- TMEM101 (transmembrane protein 101)
- TMEM68 (transmembrane protein 68)
- TNNC2 (troponin C2, fast skeletal type)
- TOB1 (transducer of ERBB2, 1)
- TPM1 (tropomyosin 1)
- TPM2 (tropomyosin 2)
- TPM3 (tropomyosin 3)
- TPM4 (tropomyosin 4)
- TTC39C (tetratricopeptide repeat domain 39C)
- TTLL4 (tubulin tyrosine ligase like 4)
- TXNDC15 (thioredoxin domain containing 15)
- TYRO3 (TYRO3 protein tyrosine kinase)
- UBE2L6 (ubiquitin conjugating enzyme E2 L6)
- UBTD1 (ubiquitin domain containing 1)
- UQCR10 (ubiquinol-cytochrome c reductase, complex III subunit X)
- VGF (VGF nerve growth factor inducible)
- VWA5A (von Willebrand factor A domain containing 5A)
- WASHC3 (WASH complex subunit 3)
- WDFY3 (WD repeat and FYVE domain containing 3)
- YAP1 (Yes1 associated transcriptional regulator)
- ZBTB44 (zinc finger and BTB domain containing 44)
- ZFYVE28 (zinc finger FYVE-type containing 28)
- ZHX3 (zinc fingers and homeoboxes 3)
- ZNF174 (zinc finger protein 174)
- ZNF428 (zinc finger protein 428)
- ZNF552 (zinc finger protein 552)
- ZNRF2 (zinc and ring finger 2)
- ZWINT (ZW10 interacting kinetochore protein)
- ZYX (zyxin)

Down-regulated or lower (146):
ABCD1, ABHD18, ACE, ADM, ANKRD18B, AOC1, AP1S2, APOBEC3F, ARSD, ATMIN, ATP9B, BLOC1S4, BTBD2, CCDC15, CCDC158, CCNC, CD40, CD82, CDIPT, COL14A1, DAPK1, DAPK2, DCDC1, DDN, DENND2D,
DHDDS, DNAJB2, DNPH1, DOCK11, DST, EEF1AKMT2, EEPD1, EMP3, ENO1, EPHA4, EPHB2, ERGIC2, F2, FAM199X, FGF19, FGF2, FLCN, FSTL1, FZR1, GALNT14, GTF2A2, HAPLN3, ICAM1, ICAM5, IFIT1,
IFT43, IL13RA1, ISOC2, KLHDC3, KLHL7, KRTCAP3, LDHD, LRIG2, LRRC8B, LYPD3, LYST, M1AP, MAP3K11, MAPK8IP3, MAST3, MERTK, METTL25, MKS1, MPHOSPH9, MRPL55, MRPS14, MSMO1, MTHFR, MTRF1, MYBPC2,
MYH1, NAIF1, NAP1L1, NDUFA11, NF1, NIPA1, NPNT, NR1H2, NRP1, ONECUT3, PCLO, PCYOX1L, PLD1, POFUT2, PROM1, PTRHD1, PUF60, RALGAPA1, RANBP17, RFX7, RGPD8, RNASE4, RNF26, RNFT2, RUBCN,
RUNX3, RWDD2A, SCMH1, SEMG2, SF1, SH2B1, SLC25A14, SLC30A7, SLC33A1, SLC38A5, SLF2, SMARCD3, SPOPL, ST6GALNAC4, STK17B, SYTL2, TAF4B, TBC1D12, TBC1D16, TGFBR1, THUMPD2, TIMP3, TMBIM6, TMEM161B, TMEM63A,
TMEM64, TNFRSF6B, TP53RK, TTC3, VPS26C, WDFY2, WDR5B, YIF1A, ZBTB14, ZBTB49, ZDHHC21, ZFP64, ZMYM5, ZNF189, ZNF239, ZNF532, ZNF587B, ZNF697, ZNF711, ZNF746, ZSCAN25
